Organism: Homo sapiens
Source: Enrichr library LINCS L1000 Chem Pert
Set type: genes differentially expressed after treatment with a drug or compound
Resource: https://clue.io/

Up-regulated or higher (68):
AASS, ABCA1, ADM, ADRA1A, ADSS2, AKAP13, ALDOB, AOX1, AQP1, ARL6IP1, ASRGL1, ATP2B3, ATP2C1, BCLAF1, BSPRY, C11ORF48, CAPZA2, CASKIN2, CCDC25, CCL25, CD81, CDHR1, CENPC, CEP76, CLN3,
CYLD, DEXI, DICER1, DNAI2, DNAJC9, DVL1, EML3, EP300, EPS15, ERGIC3, ERLIN1, FNBP1, HEBP1, HLF, HLTF, HOMER2, HSP90B1, HSPH1, IGHM, ITIH3, LIMCH1, LOXL1, LYRM1, MELK, NEUROG3,
NPC1, NPEPL1, NR0B2, NREP, PKLR, POLD4, PTK2B, PTMA, REEP4, RHOV, SH3BP5, SMC1A, SOX11, SYNGR3, TMEM258, UTP14A, UTP25, ZNF586

Down-regulated or lower (55):
- CTTN (cortactin)
- CACNB1 (calcium voltage-gated channel auxiliary subunit beta 1)
- APOA1 (apolipoprotein A1)
- DUSP4 (dual specificity phosphatase 4)
- CDC14B (cell division cycle 14B)
- RADX (RPA1 related single stranded DNA binding protein, X-linked)
- AAK1 (AP2 associated kinase 1)
- APRT (adenine phosphoribosyltransferase)
- AKR7A2 (aldo-keto reductase family 7 member A2)
- ATP6V0E1 (ATPase H+ transporting V0 subunit e1)
- ENPP1 (ectonucleotide pyrophosphatase/phosphodiesterase 1)
- C2CD2 (C2 calcium dependent domain containing 2)
- AGPAT1 (1-acylglycerol-3-phosphate O-acyltransferase 1)
- CYFIP1 (cytoplasmic FMR1 interacting protein 1)
- ASGR2 (asialoglycoprotein receptor 2)
- DNTTIP2 (deoxynucleotidyltransferase terminal interacting protein 2)
- CCDC33 (coiled-coil domain containing 33)
- COPS8 (COP9 signalosome subunit 8)
- CCDC40 (coiled-coil domain 40 molecular ruler complex subunit)
- ELAVL1 (ELAV like RNA binding protein 1)
- TEAD3 (TEA domain transcription factor 3)
- ASMT (acetylserotonin O-methyltransferase)
- L1CAM (L1 cell adhesion molecule)
- EGFR (epidermal growth factor receptor)
- L1TD1 (LINE1 type transposase domain containing 1)
- CDC42BPA (CDC42 binding protein kinase alpha)
- GMDS (GDP-mannose 4,6-dehydratase)
- CASP6 (caspase 6)
- ADAR (adenosine deaminase RNA specific)
- ITPR1 (inositol 1,4,5-trisphosphate receptor type 1)
- GABRA4 (gamma-aminobutyric acid type A receptor subunit alpha4)
- ISL1 (ISL LIM homeobox 1)
- ID4 (inhibitor of DNA binding 4)
- CPNE6 (copine 6)
- ADK (adenosine kinase)
- AJAP1 (adherens junctions associated protein 1)
- CLINT1 (clathrin interactor 1)
- COPS7B (COP9 signalosome subunit 7B)
- EYA2 (EYA transcriptional coactivator and phosphatase 2)
- CD55 (CD55 molecule (Cromer blood group))
- SPAG7 (sperm associated antigen 7)
- BBIP1 (BBSome interacting protein 1)
- CLN3 (CLN3 lysosomal/endosomal transmembrane protein, battenin)
- RRN3 (RNA polymerase I transcription factor RRN3)
- ARHGAP33 (Rho GTPase activating protein 33)
- BMP7 (bone morphogenetic protein 7)
- HTR3A (5-hydroxytryptamine receptor 3A)
- ARID3B (AT-rich interaction domain 3B)
- HBB (hemoglobin subunit beta)
- ADAMTS7 (ADAM metallopeptidase with thrombospondin type 1 motif 7)
- ETF1 (eukaryotic translation termination factor 1)
- ABCG1 (ATP binding cassette subfamily G member 1)
- CSGALNACT2 (chondroitin sulfate N-acetylgalactosaminyltransferase 2)
- P2RY14 (purinergic receptor P2Y14)
- IL1R1 (interleukin 1 receptor type 1)

Gene list: CPC008 HCC515 6H-ncgc00182362-01-10.0
